Silenced gene: ZNF791
Species: Homo sapiens
Database: CM4AI KOLF21J CRISPRi Gene Perturbation Atlas, Harmonizome

Up-regulated genes (222):
IL36R, DNAJA2, ELK3, SLC7A9, LIN54, TINF2, PCDHGA12, LRRN3, AKR7L, RGPD3, BBS7, WFDC1, KITLG, SRPX2, APOH, B4GALNT2, ELMO2, NHLRC1, ZNF705D, SLC28A2, CPLX4, CELA2A, FGFBP1, HPR, C22orf31,
G0S2, GOLGA8K, CD19, GPD1, FNDC8, OR10A3, PRR35, STING1, ADAM2, LST1, OR52E5, ACSF3, OR2L2, OLFML3, SLC22A6, ZNF12, PRR29, CTSF, HTR3B, ESPNL, OR51M1, NT5C1B, SUPT3H, PCDHGA2, GGTA1,
HS3ST6, GPR179, HNRNPA2B1, VXN, PSCA, H4C15, WFDC13, PRG4, SSTR1, IGSF23, RBSN, S100A2, RASEF, VN1R2, CST4, DNAJB11, EGF, ZNF282, FAM50A, CEACAM20, FPR2, TNS4, GCC1, OR5H6, KLHL1,
CXorf58, BMP10, COMT, GOSR1, CHRD, NIM1K, RBBP8NL, NANOS3, LRRC73, DMP1, SGIP1, SLC26A1, PARP3, PODN, COPZ2, NR4A3, PSKH2, CSN2, TOM1L2, BCL2L14, KRT18, FAM237B, HGS, RNF227, AQP2,
PTPRC, CCR4, ITGB7, LRRK1, NR2F1, MS4A4E, NR1I3, NKPD1, C11orf42, KIAA1755, IMPG1, PRB4, PCDHA8, NFXL1, GDAP2, SMCO1, HTRA4, BRWD3, H2AC1, OR3A1, PITX1, CFAP107, FAM53A, HSD11B1, RGCC,
NKX6-1, LIMS3, CD84, SHISA3, SPNS3, EMX1, CCDC9B, ZNF678, AVPR2, LRIT3, DLK2, STMN4, SYNE3, GCM2, SCAMP4, LMBRD2, TTC12, THEM5, FAM13B, GOLGA8M, USH1G, CALHM3, ACOT1, SERPINA9, DLX6,
CIMAP1B, IL23R, XRN1, CD33, FOXE3, LAPTM5, SLC25A28, ASXL3, PGC, LRRC43, TAF7L, GPM6A, BAHCC1, LRRC28, NCKAP5, OCSTAMP, SLC39A12, LRRC25, HK3, ARL14EPL, NR2F6, PRB1, WBP2NL, MYL4, LARP6,
LAMP1, DOK7, GAB3, CHRNB3, RAB22A, OR8D4, OTOP2, PPP1R3A, DHRS9, VCX3B, DIPK1C, SGK3, LYPD5, CELA1, ALG10B, VPS33A, UCN, BNIP5, ELOVL3, DSC1, LGALS14, ACE2, PATE2, TSHZ3, AGAP4,
TH, SLC23A2, EXOSC4, TMEM235, ISLR2, CD8B2, VEGFB, C17orf113, CWH43, VPS35L, SLC23A3, CES4A, CHRNA6, ADCK1, NMI, AXDND1, NECTIN4, RBMXL2, OLAH, PGR, LGALS9C, CERKL
